# CPC004 HT29 6H-cycloheximide-10.0

Organism: Homo sapiens
Source: Enrichr library LINCS L1000 Chem Pert
Set type: genes differentially expressed after treatment with a drug or compound
Resource: https://clue.io/

Up-regulated or higher (154):
AAK1 ABCA5 ABCA6 ABCC8 ABCF2 ACSBG1 ACTL8 ADAM17 ADCYAP1 AKR1B1 ALDH18A1 ALDH7A1 AMDHD2 ANGPTL2 ANKRD10 AP1M2 APLNR APOE APOO AQP1 ARHGAP33 ARHGAP35 ARRB2 ASIC2 ATP11A
ATP1A1 ATP2B1 ATP2C1 ATP6V1C1 AURKA B4GALT6 BAG4 BAHCC1 BAP1 BCL7C BCLAF1 BECN1 BHLHE40 BRD4 BTC C11orf71 C1orf116 CA14 CA4 CA5BP1 CACNG4 CACNG5 CALU CAPN10 CARMIL1
CAV1 CCDC59 CCKBR CCL18 CCL25 CCND2 CD44 CDKN2A CEBPD CENPS CEP104 CEP83 CFH CFLAR CHD7 CHD8 CHI3L1 CLDN7 CSNK2A1 CSTF2T CXCL13 CYTH1 DCUN1D4 DDX28 DKK3
DNTTIP2 DPM2 DYRK2 ECH1 EDEM3 EI24 ELF5 EN1 EPB41L2 EPM2AIP1 ESS2 FAM149B1 FAM153A FAM174C FAM234B FDFT1 FGF5 FGFR2 FMO2 FUBP1 FZD8 GAR1 GATA4 GINS2 GLRX3
GNL3L GPR107 GSTO1 GTF2E2 GYPA GYS1 H2BC4 HCG4B HDAC6 HEMK1 HFE HIRA HNF4G HNRNPAB HOMER2 HTR3B IL1R1 IL4R INKA2 JPT2 LAP3 LINC00472 MATR3 MFF NALF1
NOS3 NUDT21 ODR4 OGFOD3 OGFRL1 OXSR1 P4HA2 PAGR1 PNP POLE2 PRCP RAC2 RAD50 RALA REG1CP RFC5 RHOA SH3BP5 SKP1 SORBS3 SZRD1 TAF1A TCERG1 TP53BP1 TRAPPC11
TRIM13 UBQLN2 UTP14A VWA7

Down-regulated or lower (61):
CAPN9, SPRED2, GINS3, ATP2A3, PRLR, ADD3, PAH, NOTCH1, EPOR, EML3, RPA1, RPL18, NBR1, BTF3P11, FZD9, LPGAT1, CENPC, PIGF, MTMR7, MEIS3P1, PKLR, ASPN, DDX47, SERPINB13, INF2,
ING1, GMNN, ADARB1, ZRSR2, MT1G, CRYBB1, ICAM3, MAP2K2, CD80, REEP4, PTK2, TM2D3, NCR3, PRDM5, IFT122, CPOX, TGM2, CRY2, IGHM, COL4A3, LHX1, RFC5, CACFD1, TGM1, ZPBP,
CETN3, MACF1, HFE, USP14, HEG1, SYNRG, YIPF1, NPEPL1, HSPH1, CYP2E1, RREB1
